AF-31-RV78_0.01uM
Homo sapiens, Harmonizome dataset NIBR DRUG-seq U2OS MoA Box Gene Expression Profiles

Dose=0.01uM, targeting NOS3, PAH, TH, TPH1 (Novartis, 44257)

Link: https://pubchem.ncbi.nlm.nih.gov/compound/44257
Set type: drug perturbation
Association: gene-drug perturbation associations by differential expression of gene following drug perturbation
Measurement: gene expression by RNA-seq

Increased expression (6):
- TUBB (tubulin beta class I)
- OVGP1 (oviductal glycoprotein 1)
- ARHGEF39 (Rho guanine nucleotide exchange factor 39)
- SSR4 (signal sequence receptor subunit 4)
- CSNK1E (casein kinase 1 epsilon)
- APRT (adenine phosphoribosyltransferase)

Decreased expression (4):
- PJA1 (praja ring finger ubiquitin ligase 1)
- HERPUD1 (homocysteine inducible ER protein with ubiquitin like domain 1)
- SOD1 (superoxide dismutase 1)
- ACTG1 (actin gamma 1)
